Organism: Homo sapiens
Source: Enrichr library LINCS L1000 Chem Pert
Set type: genes differentially expressed after treatment with a drug or compound
Resource: https://clue.io/

Up-regulated or higher (150):
- ABCC3 (ATP binding cassette subfamily C member 3)
- ACAA2 (acetyl-CoA acyltransferase 2)
- ACADL (acyl-CoA dehydrogenase long chain)
- ACOX1 (acyl-CoA oxidase 1)
- ACTC1 (actin alpha cardiac muscle 1)
- ADCK2 (aarF domain containing kinase 2)
- AIMP1 (aminoacyl tRNA synthetase complex interacting multifunctional protein 1)
- AKAP1 (A-kinase anchoring protein 1)
- AKAP10 (A-kinase anchoring protein 10)
- AKR1C3 (aldo-keto reductase family 1 member C3)
- ALAS1 (5'-aminolevulinate synthase 1)
- ALDH18A1 (aldehyde dehydrogenase 18 family member A1)
- ALDH1B1 (aldehyde dehydrogenase 1 family member B1)
- ALDH7A1 (aldehyde dehydrogenase 7 family member A1)
- ANGPTL2 (angiopoietin like 2)
- APBB2 (amyloid beta precursor protein binding family B member 2)
- APMAP (adipocyte plasma membrane associated protein)
- APOC4 (apolipoprotein C4)
- APOE (apolipoprotein E)
- APOOL (apolipoprotein O like)
- APRT (adenine phosphoribosyltransferase)
- ARHGAP28 (Rho GTPase activating protein 28)
- ARL4C (ARF like GTPase 4C)
- ARTN (artemin)
- ASAP3 (ArfGAP with SH3 domain, ankyrin repeat and PH domain 3)
- ASGR2 (asialoglycoprotein receptor 2)
- ASS1 (argininosuccinate synthase 1)
- ATAD2 (ATPase family AAA domain containing 2)
- ATF5 (activating transcription factor 5)
- ATP6V0A2 (ATPase H+ transporting V0 subunit a2)
- ATP6V0E1 (ATPase H+ transporting V0 subunit e1)
- ATXN2L (ataxin 2 like)
- B9D2 (B9 domain containing 2)
- BAX (BCL2 associated X, apoptosis regulator)
- BCL7C (BAF chromatin remodeling complex subunit BCL7C)
- BEST2 (bestrophin 2)
- BFSP2 (beaded filament structural protein 2)
- BICC1 (BicC family RNA binding protein 1)
- BID (BH3 interacting domain death agonist)
- BIRC2 (baculoviral IAP repeat containing 2)
- BNIP1 (BCL2 interacting protein 1)
- BNIP3 (BCL2 interacting protein 3)
- C10orf95 (chromosome 10 open reading frame 95)
- C11orf71 (chromosome 11 open reading frame 71)
- C1orf35 (chromosome 1 open reading frame 35)
- C3orf36 (chromosome 3 putative open reading frame 36)
- CA12 (carbonic anhydrase 12)
- CA14 (carbonic anhydrase 14)
- CAPN10 (calpain 10)
- CAPN9 (calpain 9)
- CAPZB (capping actin protein of muscle Z-line subunit beta)
- CASQ2 (calsequestrin 2)
- CAT (catalase)
- CCDC144A (coiled-coil domain containing 144A)
- CCDC59 (coiled-coil domain containing 59)
- CCNA1 (cyclin A1)
- CCNA2 (cyclin A2)
- CCND2 (cyclin D2)
- CD1B (CD1b molecule)
- CD3E (CD3 epsilon subunit of T-cell receptor complex)
- CDO1 (cysteine dioxygenase type 1)
- CEP72 (centrosomal protein 72)
- CEP85 (centrosomal protein 85)
- CLDN15 (claudin 15)
- CMA1 (chymase 1)
- CNNM3 (cyclin and CBS domain divalent metal cation transport mediator 3)
- COCH (cochlin)
- COL18A1 (collagen type XVIII alpha 1 chain)
- COL4A3 (collagen type IV alpha 3 chain)
- COPE (coat protein complex I subunit epsilon)
- COPZ2 (coat protein complex I subunit zeta 2)
- CPN2 (carboxypeptidase N subunit 2)
- CRISP1 (cysteine rich secretory protein 1)
- DCLK1 (doublecortin like kinase 1)
- DDX27 (DEAD-box helicase 27)
- DICER1 (dicer 1, ribonuclease III)
- DMAC2 (distal membrane arm assembly component 2)
- DNAH3 (dynein axonemal heavy chain 3)
- DNASE1L3 (deoxyribonuclease 1L3)
- DR1 (down-regulator of transcription 1)
- DUSP1 (dual specificity phosphatase 1)
- EIF3K (eukaryotic translation initiation factor 3 subunit K)
- EMG1 (EMG1 N1-specific pseudouridine methyltransferase)
- EPOR (erythropoietin receptor)
- F10 (coagulation factor X)
- FAM174C (family with sequence similarity 174 member C)
- FAM182B (family with sequence similarity 182 member B)
- FBXO24 (F-box protein 24)
- FERMT2 (FERM domain containing kindlin 2)
- FHOD3 (formin homology 2 domain containing 3)
- FLJ11292
- FOXO4 (forkhead box O4)
- GADD45A (growth arrest and DNA damage inducible alpha)
- GAP43 (growth associated protein 43)
- GHR (growth hormone receptor)
- GNAQ (G protein subunit alpha q)
- GTF2H3 (general transcription factor IIH subunit 3)
- GULP1 (GULP PTB domain containing engulfment adaptor 1)
- GZMK (granzyme K)
- H2AX (H2A.X variant histone)
- HBS1L (HBS1 like translational GTPase)
- HK2 (hexokinase 2)
- HLA-DRA (major histocompatibility complex, class II, DR alpha)
- HMOX2 (heme oxygenase 2)
- HSPA1L (heat shock protein family A (Hsp70) member 1 like)
- HSPH1 (heat shock protein family H (Hsp110) member 1)
- HTR5A (5-hydroxytryptamine receptor 5A)
- IDH2 (isocitrate dehydrogenase (NADP(+)) 2)
- IFNGR1 (interferon gamma receptor 1)
- IKBKB (inhibitor of nuclear factor kappa B kinase subunit beta)
- IL17RC (interleukin 17 receptor C)
- IL22RA1 (interleukin 22 receptor subunit alpha 1)
- IRX4 (iroquois homeobox 4)
- ISOC1 (isochorismatase domain containing 1)
- ITFG1 (integrin alpha FG-GAP repeat containing 1)
- KBTBD11 (kelch repeat and BTB domain containing 11)
- KIR3DL1 (killer cell immunoglobulin like receptor, three Ig domains and long cytoplasmic tail 1)
- KIT (KIT proto-oncogene, receptor tyrosine kinase)
- KYAT3 (kynurenine aminotransferase 3)
- LAMA3 (laminin subunit alpha 3)
- LMF2 (lipase maturation factor 2)
- MAP3K4 (mitogen-activated protein kinase kinase kinase 4)
- MELK (maternal embryonic leucine zipper kinase)
- MLLT11 (MLLT11 transcription factor 7 cofactor)
- NFIB (nuclear factor I B)
- NPAS2 (neuronal PAS domain protein 2)
- NPY (neuropeptide Y)
- PLPBP (pyridoxal phosphate binding protein)
- PLS1 (plastin 1)
- PPIG (peptidylprolyl isomerase G)
- PRCP (prolylcarboxypeptidase)
- PROS1 (protein S)
- PRY (PTPN13 like Y-linked)
- PTPRF (protein tyrosine phosphatase receptor type F)
- RAB3GAP2 (RAB3 GTPase activating non-catalytic protein subunit 2)
- RASA1 (RAS p21 protein activator 1)
- REX1BD (required for excision 1-B domain containing)
- SLC17A7 (solute carrier family 17 member 7)
- STK10 (serine/threonine kinase 10)
- STX1A (syntaxin 1A)
- TAF7L (TATA-box binding protein associated factor 7 like)
- TEDC2 (tubulin epsilon and delta complex 2)
- TIMELESS (timeless circadian regulator)
- TJP1 (tight junction protein 1)
- TM9SF3 (transmembrane 9 superfamily member 3)
- TMEM230 (transmembrane protein 230)
- TRIM2 (tripartite motif containing 2)
- VWA7 (von Willebrand factor A domain containing 7)
- ZNF451 (zinc finger protein 451)
- ZNF586 (zinc finger protein 586)

Down-regulated or lower (106):
ACTR2, ADD3, ADM, AKAP13, AKR7A3, ALX3, ARHGAP25, ARID5B, ASGR1, BAHCC1, BAZ2A, BBIP1, BBS7, BECN1, BEX4, CADM4, CALY, CASP3, CD209, CD6, CDC27, CDC42EP2, CDK5RAP3, CDKN1C, CEP57,
CLCNKB, CMKLR1, CRIM1, CROCC, CSPG5, CUL9, CYP2A7P1, DAXX, DCAF8, DDX3X, DIP2C, DIPK2B, DKK3, DLGAP4, DMAC2L, DMP1, DPH5, DPP6, EDA, EIF2B1, EPO, FAM149B1, FAM171A1, FBXO28, FBXO42,
FGA, FGFR2, FHL1, FKBP1A, FKBP4, GAS2, GBX1, GHITM, GNPAT, GPR137, GUF1, H3C8, HFE, HLA-DRB4, HSD17B11, IDH2, IL16, JMJD6, KCNJ12, KCNK15, KRT4, L1CAM, LILRB3, LPGAT1, MAPKAPK2,
METRN, MMP2, MPP3, MST1R, MYCBP, MYO1F, NHLRC2, NIPSNAP1, NRP2, NUS1P3, NUSAP1, OR7C1, OXA1L, PCM1, PRDX6, PREPL, PRR15L, PSMD10, PUM2, RECK, RFX5, RPN1, SH3BP5, SMNDC1, SNU13,
STAT5B, TCERG1, TSPAN3, TUBB6, YRDC, ZNF148

Gene list: CPC011 HT29 6H-vorinostat-10.0
